# CPC004 HEPG2 6H-ropinirole hcl-10.0

Organism: Homo sapiens
Source: Enrichr library LINCS L1000 Chem Pert
Set type: genes differentially expressed after treatment with a drug or compound
Resource: https://clue.io/

Up-regulated or higher (42):
ACAA2, AHCYL2, AKAP13, ARID4A, BRD3OS, CACNA1D, CD36, COCH, COPZ1, CYP2R1, DDR1, DOCK9, DTNA, DUSP7, FAH, FBRS, GYG2, HAVCR1, IGHM, IL6ST, INF2, INTS9, IQSEC3, IRS4, KCTD5,
LGR5, LIG3, LITAF, LRP3, MPP3, MUSK, N4BP2L2-IT2, OR1D2, PIP4K2A, PPP1CC, PPP1R14B, PXN, SLC29A1, TM9SF3, WASHC3, ZNF787, ZNHIT3

Down-regulated or lower (59):
- ABHD5 (abhydrolase domain containing 5, lysophosphatidic acid acyltransferase)
- AKAP8L (A-kinase anchoring protein 8 like)
- ALDH7A1 (aldehyde dehydrogenase 7 family member A1)
- ANK2 (ankyrin 2)
- AOX1 (aldehyde oxidase 1)
- APEH (acylaminoacyl-peptide hydrolase)
- APOC4 (apolipoprotein C4)
- APOE (apolipoprotein E)
- AQP1 (aquaporin 1 (Colton blood group))
- ARL4C (ARF like GTPase 4C)
- ASGR2 (asialoglycoprotein receptor 2)
- ASH1L (ASH1 like histone lysine methyltransferase)
- ATXN10 (ataxin 10)
- BRCA2 (BRCA2 DNA repair associated)
- BTD (biotinidase)
- CACNB1 (calcium voltage-gated channel auxiliary subunit beta 1)
- CAPN6 (calpain 6)
- CCDC33 (coiled-coil domain containing 33)
- CCDC40 (coiled-coil domain 40 molecular ruler complex subunit)
- CEACAM1 (CEA cell adhesion molecule 1)
- CEP97 (centrosomal protein 97)
- CHRNA3 (cholinergic receptor nicotinic alpha 3 subunit)
- CIB2 (calcium and integrin binding family member 2)
- CILP (cartilage intermediate layer protein)
- CLDN18 (claudin 18)
- CNOT1 (CCR4-NOT transcription complex subunit 1)
- CNOT4 (CCR4-NOT transcription complex subunit 4)
- COL2A1 (collagen type II alpha 1 chain)
- DCP1A (decapping mRNA 1A)
- DNAH17 (dynein axonemal heavy chain 17)
- DNAJC4 (DnaJ heat shock protein family (Hsp40) member C4)
- DPM3 (dolichyl-phosphate mannosyltransferase subunit 3, regulatory)
- DPP4 (dipeptidyl peptidase 4)
- DPYD (dihydropyrimidine dehydrogenase)
- ENSA (endosulfine alpha)
- GAR1 (GAR1 ribonucleoprotein)
- HCG4B (HLA complex group 4B)
- HEG1 (heart development protein with EGF like domains 1)
- HLA-DRA (major histocompatibility complex, class II, DR alpha)
- HOXB8 (homeobox B8)
- IDH3A (isocitrate dehydrogenase (NAD(+)) 3 catalytic subunit alpha)
- IL18RAP (interleukin 18 receptor accessory protein)
- KCNMA1 (potassium calcium-activated channel subfamily M alpha 1)
- KYAT3 (kynurenine aminotransferase 3)
- NRXN2 (neurexin 2)
- P2RY14 (purinergic receptor P2Y14)
- P2RY2 (purinergic receptor P2Y2)
- PLEKHH3 (pleckstrin homology, MyTH4 and FERM domain containing H3)
- PRB1 (proline rich protein BstNI subfamily 1)
- PRDX6 (peroxiredoxin 6)
- RAB11B (RAB11B, member RAS oncogene family)
- RAB27A (RAB27A, member RAS oncogene family)
- RAD50 (RAD50 double strand break repair protein)
- RBCK1 (RANBP2-type and C3HC4-type zinc finger containing 1)
- TBC1D9 (TBC1 domain family member 9)
- TRPM3 (transient receptor potential cation channel subfamily M member 3)
- USP6NL (USP6 N-terminal like)
- WDR26 (WD repeat domain 26)
- ZNF329 (zinc finger protein 329)
